# BRD-K91799761

Organism: Homo sapiens
Source: Harmonizome dataset LINCS L1000 CMAP Chemical Perturbation Consensus Signatures
Set type: small molecule perturbation
Association: gene-small molecule associations by differential expression of gene following small molecule perturbation
Measurement: gene expression by L1000 assay

Increased expression (235):
METRN SENP7 FJX1 HIF1A PPP1R37 LGALS3 PEX26 S100A6 SOX18 ATG3 TNFAIP2 SLC6A4 PTP4A2 TM4SF1 IL1A BMP5 CCNJL RNF170 ZNF768 LIMCH1 S1PR5 TEAD1 ETS1 GABRA2 RORB
CHST2 MOCOS FBXO22 SEMA3A FAM131A CDK17 TRAPPC3 RAB9BP1 RAB21 FAM149B1 GNAT1 GNGT1 STMN3 OPN3 MVK KLF3-AS1 BCL2L13 LGSN CD46 SEC22A ASB9 CCDC82 PHLDA1 SEPTIN10 TMEM134
KNOP1 DUSP6 DRD2 TMA16 HEY2 GPRC5B TUSC3 PACSIN3 MSMO1 EMD PNPLA3 HMGCS1 PDZD7 PLPP2 ABCD2 IBTK REXO5 MROH7 ERVMER34-1 RASAL2 SCRN3 TMEM100 QTRT2 IGF1R MAGEA1
ALDH1A3 FDFT1 WWTR1 THAP9 SOX5 HEPH HTR7 NAMPT CYTH3 CCDC47 SLC39A1 PIK3C2A ZNF785 MPG H2BC11 SPCS3 LAMB1 FGF18 H2AC8 SOAT1 SPAG16 TMEM106B NEU2 TWF2 JPH2
SMAD2 STX6 TSKS TRIO SPICE1 TTC19 KDM4D MRPL24 CBLL1 HMGCL TRAPPC8 CBR4 RND3 TAPBPL RAB28 PIGQ AFDN-DT COG5 PWP1 ARFIP1 WIF1 PLCB1 GNG10 QPCTL FBXW4P1
FSCN2 BPESC1 NIBAN1 MAFF GNG11 HIC1 MAP2 BMP8B FBXL8 RHOBTB2 USP32 ETNK2 ANTKMT ACSM3 VCX2 STK17A NPPC RYR3 S1PR2 MID1 PRPS2 LIM2 SFN ZIC1 AGAP1
GNG12 IL17RC SLC6A14 GSC2 RHOQ IL17B CTSF MVD BMPR1A CTNNA2 RFPL1 TXNRD3 P3H4 HNRNPR RAB40AL PLA2G4A CYP51A1 MTIF2 ZNF711 MSLN MCF2 UPP1 CCDC181 ADAM2 NOC3L
SULT1E1 RAMP2 CES1P1 LBR R3HCC1L ARHGAP29 DDX4 NECTIN3 IL11 KLHL22 THNSL1 ELF2 SLC49A3 RASIP1 TBX4 PLSCR2 GOLGA6A ADO PPEF1 RAB40A GPR87 TGFBI ZNF81 ADAM9 LIMS1
SGSH TYMP SOHLH2 GLI2 NCKAP1 DNASE2 PACSIN2 CD7 UTRN GPR20 KDR XCR1 TLL1 FADS1 AGFG1 PEG10 LIF PIWIL1 PPP1R2 ATXN2L SV2C DDX10 CRY1 LYPD1 CLEC3B
STX18 NPAT FOXF2 LGALS1 MAGEC1 ESRRB MMRN2 CARD10 METTL9 SHH

Decreased expression (244):
TYW1, ZNF335, BAZ1B, GYS1, GNAO1, IRAG2, MAP1A, PRTN3, ZNF16, MYBL2, ZNF384, SCNM1, CD74, NKRF, NIPAL2, ZNF574, PRCC, CDKN1A, CCT3, OR7A5, RPL14, RPS11, TSC1, TBC1D2B, RPS28,
MKI67, SV2A, MYBPC3, CSNK2A2, WAS, PSMC4, PRRC2B, GPI, ART1, CD27, HPX, RGS13, ILF3, GFUS, KMT2A, NTSR1, CDC25A, PTPN7, RAPGEFL1, SCUBE3, FANCA, EIF3K, SAA4, DENND1C, FOCAD,
WDR55, LOX, VAPB, UBE2Q1, F5, MAPKAPK3, CA2, TIAL1, ANKRD46, SLC17A9, SIRT7, CYP4F12, HIGD2A, RAF1, FCHSD2, USH1C, IGBP1, STMN2, TERF2, PMPCA, CAMK2A, APOC2, VSNL1, TG, GPSM3,
FKBP4, PCF11, PZP, GID8, AQP1, RUSC2, RBM25, SMG5, ZNF107, PLCG2, VAV1, MLEC, SLC35D1, DSCR4, CHST4, XKR8, HUWE1, CCT8, SOD1, KMT2B, CCR2, DAXX, TOMM40, SATB1, PAK4,
LIG1, GP1BA, SIDT1, ACSM5, HNRNPL, HOXC11, NCOA3, ILRUN, FBXL2, RPL27A, ADRB3, ZNF408, PRKCD, ORC1, CEBPA, RPS16, TRANK1, TLN2, ZNF215, SUPT5H, CEP43, GRB2, RPS8, CNN2, PSMB5,
AHSA1, ERN2, ESPL1, SMU1, RAB15, ADRM1, TAGLN3, GPR75, PIP4K2B, DHX35, PKMYT1, UBE2C, DSCC1, TCP1, DZANK1, GSTM1, CLK3, HSPB1, TTC39A, CPSF4, HAUS5, SLC29A3, BHMT, CSK, CDK14,
KCNN1, ALDH5A1, NDUFC1, ELANE, NPLOC4, SPP1, CHRNA2, PPP6R3, CLTA, IRF8, COX6B1, ATF7IP, TAF4, EDA2R, NPEPPS, SON, GRIK5, AUP1, PLA2G2D, MAT1A, BCL11A, AURKC, ATP2B2, CARD8, MOGAT2,
PPP6R1, CFHR2, RAB6B, LINC00652, TESK1, TTC3, DMAC2, UNC119B, RAB3IL1, VIPR2, CS, HBS1L, BRPF1, FANCC, CPSF1, USP11, ARID5A, ARMCX1, TBC1D13, HDAC6, SCMH1, SFXN1, MRPL4, CD19, CPSF7,
AMBRA1, CACNB1, CILP, ZC3H3, ATP5PF, CYP2E1, PSMB3, VCP, PRPF8, KIF25, CTSG, SYT2, USF2, PADI1, TAAR5, TCTN2, UBE2O, DNAJA4, PSRC1, STAG3, PRKAR2A, CRYGB, CYP1A2, GPRIN2, NUP133,
KAT2A, PCNT, ENTPD6, ACTL6B, AEBP1, MLX, LRRC59, BCS1L, SRPK3, LINC00623, NCAPD2, DTX4, ZNF816, PDE4DIP, NHERF1, E2F8, CD37, GMPR2, ALDH1A1
